Organism: Homo sapiens
Source: Enrichr library LINCS L1000 Chem Pert
Set type: genes differentially expressed after treatment with a drug or compound
Resource: https://clue.io/

Up-regulated or higher (146):
- ADH5 (alcohol dehydrogenase 5 (class III), chi polypeptide)
- WASHC4 (WASH complex subunit 4)
- IGHM (immunoglobulin heavy constant mu)
- HUNK (hormonally up-regulated Neu-associated kinase)
- CD44 (CD44 molecule (IN blood group))
- PRX (periaxin)
- ERG (ETS transcription factor ERG)
- AAK1 (AP2 associated kinase 1)
- KLHL21 (kelch like family member 21)
- C11orf71 (chromosome 11 open reading frame 71)
- BBX (BBX high mobility group box domain containing)
- REG1CP (regenerating family member 1 gamma, pseudogene)
- ANKRA2 (ankyrin repeat family A member 2)
- CDC40 (cell division cycle 40)
- PPP1R14B (protein phosphatase 1 regulatory inhibitor subunit 14B)
- CA4 (carbonic anhydrase 4)
- SLC29A1 (solute carrier family 29 member 1 (Augustine blood group))
- KLHL26 (kelch like family member 26)
- USP1 (ubiquitin specific peptidase 1)
- PLSCR2 (phospholipid scramblase 2)
- CYP2E1 (cytochrome P450 family 2 subfamily E member 1)
- HSP90B1 (heat shock protein 90 beta family member 1)
- MAB21L1 (mab-21 like 1)
- ALDH3A2 (aldehyde dehydrogenase 3 family member A2)
- ARHGAP35 (Rho GTPase activating protein 35)
- ELF5 (E74 like ETS transcription factor 5)
- ACOX3 (acyl-CoA oxidase 3, pristanoyl)
- ZNF10 (zinc finger protein 10)
- REEP5 (receptor accessory protein 5)
- OR10H2 (olfactory receptor family 10 subfamily H member 2)
- EN1 (engrailed homeobox 1)
- PAGR1 (PAXIP1 associated glutamate rich protein 1)
- ELAC2 (elaC ribonuclease Z 2)
- CYLD (CYLD lysine 63 deubiquitinase)
- CCL25 (C-C motif chemokine ligand 25)
- PTPN12 (protein tyrosine phosphatase non-receptor type 12)
- FGF5 (fibroblast growth factor 5)
- KCNQ1 (potassium voltage-gated channel subfamily Q member 1)
- ARHGAP33 (Rho GTPase activating protein 33)
- CDC45 (cell division cycle 45)
- ODR4 (odr-4 GPCR localization factor homolog)
- ITPR3 (inositol 1,4,5-trisphosphate receptor type 3)
- ZNF91 (zinc finger protein 91)
- AP2S1 (adaptor related protein complex 2 subunit sigma 1)
- TAF4 (TATA-box binding protein associated factor 4)
- XK (X-linked Kx blood group antigen, Kell and VPS13A binding protein)
- NPBWR2 (neuropeptides B and W receptor 2)
- ISOC1 (isochorismatase domain containing 1)
- UBQLN2 (ubiquilin 2)
- MELK (maternal embryonic leucine zipper kinase)
- ZNF79 (zinc finger protein 79)
- PMP22 (peripheral myelin protein 22)
- C5 (complement C5)
- CEP104 (centrosomal protein 104)
- NR2F6 (nuclear receptor subfamily 2 group F member 6)
- EIF4B (eukaryotic translation initiation factor 4B)
- GPR107 (G protein-coupled receptor 107)
- ZNF839 (zinc finger protein 839)
- AKAP8L (A-kinase anchoring protein 8 like)
- ZSCAN12 (zinc finger and SCAN domain containing 12)
- VWA7 (von Willebrand factor A domain containing 7)
- ZXDB (zinc finger X-linked duplicated B)
- PTPN21 (protein tyrosine phosphatase non-receptor type 21)
- ANXA11 (annexin A11)
- ZXDC (ZXD family zinc finger C)
- PLXNA1 (plexin A1)
- KAT7 (lysine acetyltransferase 7)
- COL4A3 (collagen type IV alpha 3 chain)
- ZNF787 (zinc finger protein 787)
- PHGDH (phosphoglycerate dehydrogenase)
- SPINK2 (serine peptidase inhibitor Kazal type 2)
- LAP3 (leucine aminopeptidase 3)
- CCND2 (cyclin D2)
- FAM149B1 (family with sequence similarity 149 member B1)
- RASGRP2 (RAS guanyl releasing protein 2)
- PTK2B (protein tyrosine kinase 2 beta)
- NPRL3 (NPR3 like, GATOR1 complex subunit)
- NREP (neuronal regeneration related protein)
- LDLRAP1 (low density lipoprotein receptor adaptor protein 1)
- LGALS3BP (galectin 3 binding protein)
- STX1A (syntaxin 1A)
- ST3GAL6 (ST3 beta-galactoside alpha-2,3-sialyltransferase 6)
- ATN1 (atrophin 1)
- FBXL12 (F-box and leucine rich repeat protein 12)
- EI24 (EI24 autophagy associated transmembrane protein)
- ZRSR2 (zinc finger CCCH-type, RNA binding motif and serine/arginine rich 2)
- MNAT1 (MNAT1 component of CDK activating kinase)
- ITGB3 (integrin subunit beta 3)
- GRIK1 (glutamate ionotropic receptor kainate type subunit 1)
- TAF1A (TATA-box binding protein associated factor, RNA polymerase I subunit A)
- PPP1CC (protein phosphatase 1 catalytic subunit gamma)
- C1orf116 (chromosome 1 open reading frame 116)
- ACO2 (aconitase 2)
- DICER1 (dicer 1, ribonuclease III)
- UBE2C (ubiquitin conjugating enzyme E2 C)
- P4HA2 (prolyl 4-hydroxylase subunit alpha 2)
- P4HTM (prolyl 4-hydroxylase, transmembrane)
- SUV39H1 (SUV39H1 histone lysine methyltransferase)
- DNTTIP2 (deoxynucleotidyltransferase terminal interacting protein 2)
- PRCP (prolylcarboxypeptidase)
- PPFIBP1 (PPFIB scaffold protein 1)
- ARID1A (AT-rich interaction domain 1A)
- CCDC59 (coiled-coil domain containing 59)
- ARG2 (arginase 2)
- TLCD3A (TLC domain containing 3A)
- PNLIPRP2 (pancreatic lipase related protein 2 (gene/pseudogene))
- FOXC2 (forkhead box C2)
- HEMK1 (HemK methyltransferase 1, mitochondrial release factors N(5)-glutamine)
- GAPDH (glyceraldehyde-3-phosphate dehydrogenase)
- PRY (PTPN13 like Y-linked)
- SOS2 (SOS Ras/Rho guanine nucleotide exchange factor 2)
- SOD2 (superoxide dismutase 2)
- SRC (SRC proto-oncogene, non-receptor tyrosine kinase)
- HDAC6 (histone deacetylase 6)
- NPY (neuropeptide Y)
- FAM53B (family with sequence similarity 53 member B)
- COPZ2 (coat protein complex I subunit zeta 2)
- IGFBP1 (insulin like growth factor binding protein 1)
- UTP14A (UTP14A small subunit processome component)
- CDH3 (cadherin 3)
- KHDRBS3 (KH RNA binding domain containing, signal transduction associated 3)
- NRG1 (neuregulin 1)
- CRKL (CRK like proto-oncogene, adaptor protein)
- POLR1HASP (POLR1H antisense, pseudogene)
- ATP13A1 (ATPase 13A1)
- CORO1A (coronin 1A)
- ETV2 (ETS variant transcription factor 2)
- ZWINT (ZW10 interacting kinetochore protein)
- NR0B2 (nuclear receptor subfamily 0 group B member 2)
- HSPH1 (heat shock protein family H (Hsp110) member 1)
- ZPBP (zona pellucida binding protein)
- ENTREP3 (endosomal transmembrane epsin interactor 3)
- DAP (death associated protein)
- CCKBR (cholecystokinin B receptor)
- APOE (apolipoprotein E)
- HNF4G (hepatocyte nuclear factor 4 gamma)
- EPS8 (EGFR pathway substrate 8, signaling adaptor)
- AKAP9 (A-kinase anchoring protein 9)
- BSPRY (B-box and SPRY domain containing)
- ZNF586 (zinc finger protein 586)
- RARB (retinoic acid receptor beta)
- ATP6V0A1 (ATPase H+ transporting V0 subunit a1)
- ATP8B2 (ATPase phospholipid transporting 8B2)
- HUS1 (HUS1 checkpoint clamp component)
- FOSL2 (FOS like 2, AP-1 transcription factor subunit)
- ZP2 (zona pellucida glycoprotein 2)

Down-regulated or lower (71):
ASMT, RAC2, DIPK2B, MST1R, DPY19L2P2, PGM1, ASF1B, DCAF8, DPM3, TMCO1, DYRK1B, USP6NL, CCDC40, CTRB2, ITFG2, ARAP2, IKBKE, NRAS, AHNAK, DSP, EGFR, DNPH1, CHD3, ARHGAP25, FBXW10B,
FKBP4, ARID3B, TLE6, EYA2, STAT5B, JMJD6, KCNQ3, CCDC92, WDR26, GOLPH3, GATA3, USP14, BNC2, CLN3, RAE1, ERLIN1, FDFT1, PMS2P3, KCNJ12, BRD4, BLNK, ARPC4, XBP1, ERGIC3, CD81,
HOXA11, CLDN11, ARFRP1, NOC2L, B3GALT1, CENPM, RPAP1, ANKRD12, CASKIN2, HESX1, APBB2, BLOC1S1, ELK4, CIB2, GFER, PLEKHH3, NALF2, BGN, KNOP1, EP300, ARID5B

Set: CPC017 A549 6H-piplartine-10.0
